Organism: Homo sapiens
Source: Enrichr library Drug Perturbations from GEO 2014 (part 1 of 2)
Set type: genes differentially expressed after treatment with a drug or compound
Resource: http://www.ncbi.nlm.nih.gov/geo/

Up-regulated or higher (5367):
207478_AT, 207730_X_AT, 207916_AT, 208082_X_AT, 208139_S_AT, 208154_AT, 208246_X_AT, 208278_S_AT, 210230_AT, 210679_X_AT, 210699_AT, 213536_S_AT, 213813_X_AT, 213826_S_AT, 213950_S_AT, 213972_AT, 214001_X_AT, 214282_AT, 214388_AT, 214807_AT, 214854_AT, 215551_AT, 216406_AT, 216410_AT, 216505_X_AT,
216532_X_AT, 216545_AT, 216556_X_AT, 216562_AT, 216565_X_AT, 216568_X_AT, 216583_X_AT, 216814_AT, 216819_AT, 216822_X_AT, 216943_AT, 217000_AT, 217306_AT, 217313_AT, 217322_X_AT, 217351_AT, 217352_AT, 217364_X_AT, 217394_AT, 217406_AT, 217416_X_AT, 217531_AT, 217533_X_AT, 217548_AT, 217579_X_AT,
217580_X_AT, 217586_X_AT, 217598_AT, 217653_X_AT, 217662_X_AT, 217679_X_AT, 217693_X_AT, 217708_X_AT, 217713_X_AT, 217715_X_AT, 219054_AT, 220494_S_AT, 220514_AT, 220582_AT, 220583_AT, 220612_AT, 220644_AT, 220702_AT, 220719_AT, 220729_AT, 220856_X_AT, 220859_AT, 220877_AT, 220878_AT, 220900_AT,
221043_AT, 221138_S_AT, 221174_AT, 221184_AT, 221205_AT, 221405_AT, 221420_AT, 221648_S_AT, 221798_X_AT, 221955_AT, 221963_X_AT, 222098_S_AT, 222178_S_AT, 222275_AT, 222299_X_AT, 222332_AT, 222352_AT, 222371_AT, 91682_AT, AA243143, AA521034, AA554945, AA724134, AA861608, AACS,
AAGAB, AAK1, AAMP, AAR2, AARS1, AARSD1, AASDHPPT, AATF, AB016900, ABCB4, ABCB6, ABCB8, ABCC10, ABCC3, ABCC6, ABCC8, ABCD2, ABCD3, ABCE1, ABCF1, ABCF2, ABCG1, ABHD17B, ABHD2, ABI1,
ABI2, ABLIM3, ABO, ABRAXAS2, ABT1, ACAA1, ACACA, ACADSB, ACAT2, ACBD3, ACD, ACKR1, ACLY, ACOT11, ACOT7, ACOT9, ACOX1, ACP1, ACRV1, ACSL1, ACSL3, ACSL4, ACSL6, ACSM3, ACTA1,
ACTA2, ACTB, ACTBP9, ACTC1, ACTG1, ACTL6A, ACTN1, ACTN4, ACTR1A, ACTR2, ACTR3B, ACTR6, ACVR1, ACVR1B, ACVR2B, ACYP1, ADAM10, ADAM17, ADAM28, ADAM9, ADAMDEC1, ADAMTS1, ADAMTS20, ADAMTS3, ADAMTS9,
ADAT1, ADCY3, ADCYAP1, ADCYAP1R1, ADD3, ADGRE2, ADGRE5, ADGRG6, ADGRL1, ADGRV1, ADH1B, ADH5, ADH7, ADIPOR2, ADK, ADNP2, ADO, ADORA3, ADPGK, ADRB3, ADRM1, ADSS2, AEBP1, AEN, AF009267,
AF035317, AF041811, AF049656, AF052103, AF052160, AF070575, AF070647, AF103574, AF113008, AF116659, AF116715, AF118071, AF118078, AF118079, AF127481, AF130102, AF130103, AF168811, AF174394, AF198444, AF202635, AF203728, AF222691, AF308291, AFAP1,
AFDN, AFF1, AFG2B, AFP, AGAP1, AGAP4, AGGF1, AGK, AGMAT, AGO1, AGO3, AGPAT3, AGPAT5, AGPS, AGTPBP1, AHCTF1, AHCY, AHCYL1, AHI1, AHSA1, AHSG, AI480014, AI653960, AI742901, AI744451,
AIFM1, AIMP1, AIMP2, AIP, AIRIM, AK000293, AK021495, AK021505, AK021930, AK021987, AK021988, AK022006, AK022038, AK022277, AK022473, AK023783, AK023816, AK024135, AK024136, AK024138, AK024142, AK024158, AK024185, AK024355, AK024543,
AK024553, AK024602, AK024860, AK024879, AK024909, AK024937, AK025143, AK025191, AK025194, AK025271, AK025276, AK025323, AK025759, AK026273, AK026439, AK026694, AK026723, AK027193, AK027254, AK2, AK4, AK5, AKAP1, AKAP11, AKAP12,
AKAP13, AKAP4, AKAP6, AKAP8, AKIRIN1, AKIRIN2, AKR1B1, AKR1C1, AKT1, AKTIP, AL037534, AL049233, AL049244, AL049285, AL049314, AL049351, AL049390, AL049987, AL050032, AL050122, AL050145, AL079289, AL080072, AL080112, AL080132,
AL080152, AL080190, AL080215, AL109691, AL109705, AL117447, AL117520, AL117549, AL122122, AL133604, AL137284, AL137325, AL137428, AL162013, AL162040, AL162044, AL353942, AL353949, AL390157, AL512728, ALAS1, ALB, ALCAM, ALDH1A2, ALDH1B1,
ALDH9A1, ALDOA, ALDOB, ALDOC, ALG3, ALG5, ALG8, ALMS1, ALOX15B, AMD1, AMFR, AMIGO2, AMOTL2, AMPD2, AMPD3, ANAPC1, ANAPC10, ANAPC13, ANAPC15, ANAPC5, ANG, ANGEL1, ANGPT1, ANGPT2, ANGPTL3,
ANK2, ANK3, ANKHD1, ANKLE2, ANKRD11, ANKRD28, ANKRD40, ANKRD55, ANKRD6, ANKS1B, ANKZF1, ANP32A, ANP32E, ANTKMT, ANXA1, ANXA3, ANXA7, AOC1, AP1AR, AP1G1, AP1S2, AP3B1, AP3D1, AP3M2, AP3S2,
AP5M1, APAF1, APBA2, APBA3, APBB2, APC, APCS, APEH, APH1B, API5, APIP, APLP1, APMAP, APOA2, APOBEC3A, APOBEC3B, APOBEC3F, APOL1, APOO, APP, APPBP2, APRT, APTX, AQP3, AQP6,
AQR, AR, ARAP2, ARAP3, ARCN1, AREG, ARF1, ARF3, ARF4, ARF6, ARFGAP1, ARFGAP2, ARFGEF2, ARFIP1, ARFRP1, ARG2, ARHGAP11A, ARHGAP22, ARHGAP25, ARHGAP32, ARHGAP35, ARHGAP4, ARHGAP44, ARHGAP6, ARHGDIA,
ARHGDIB, ARHGEF1, ARHGEF12, ARHGEF2, ARHGEF3, ARHGEF40, ARHGEF6, ARHGEF7, ARID1A, ARID4A, ARID4B, ARID5A, ARID5B, ARIH1, ARIH2, ARL1, ARL15, ARL3, ARL4A, ARL5A, ARL6IP1, ARMC1, ARMC6, ARMC8, ARMCX1,
ARMCX4, ARMCX5, ARNT, ARPC1B, ARPC2, ARPC3, ARPC4, ARPC5, ARPC5L, ARPP19, ARRB1, ASAP2, ASB13, ASCC1, ASCC3, ASCL1, ASL, ASMT, ASMTL, ASNS, ASPH, ASPM, ASTE1, ASXL1, ASXL2,
ATAD2, ATAD3A, ATF2, ATF3, ATF4, ATF5, ATF6, ATG101, ATG12, ATG16L1, ATG2B, ATG3, ATG4B, ATG5, ATG7, ATIC, ATP11A, ATP13A1, ATP13A2, ATP1A1, ATP1A2, ATP1B1, ATP2A2, ATP2A3, ATP2B1,
ATP2B3, ATP2C1, ATP5F1B, ATP5MC1, ATP5MC3, ATP5ME, ATP5MG, ATP5PB, ATP5PF, ATP6V0A2, ATP6V0B, ATP6V1C1, ATP6V1E1, ATP6V1G1, ATP7A, ATP8A2, ATP8B1, ATP8B2, ATP8B3, ATR, ATRNL1, ATRX, ATXN1, ATXN10, ATXN3,
ATXN7, ATXN7L1, ATXN7L3B, AU143799, AU144277, AU144294, AU145365, AU146050, AU146646, AU146791, AU146983, AU147598, AU147620, AU147698, AU147889, AU148024, AU148086, AU148154, AUH, AUNIP, AUP1, AURKA, AURKAIP1, AURKB, AV700891,
AV704232, AV726646, AV761453, AVEN, AVL9, AW371924, AW503390, AW582267, AW814026, AW970584, AW972359, AW973235, AW973253, AW974816, AW979018, AZIN1, B3GALNT1, B3GALT2, B3GAT3, B3GNT2, B4GALT1, B4GALT2, B4GALT3, B4GALT7, B9D1,
BABAM1, BABAM2, BACE2, BACH2, BAG1, BAG2, BAG3, BAG5, BAG6, BAGE, BAIAP2L2, BAK1, BAMBI, BANF1, BANK1, BARD1, BATF3, BAZ1B, BAZ2A, BBIP1, BBS7, BBX, BCAP31, BCAS2, BCAT1,
BCAT2, BCCIP, BCKDHA, BCKDK, BCL10, BCL11A, BCL2, BCL2L1, BCL3, BCL6, BCLAF1, BCO1, BCOR, BCS1L, BDH1, BDH2, BE312027, BECN1, BEGAIN, BET1, BET1L, BEX4, BF112006, BF509345, BFAR,
BG025063, BGN, BHLHE40, BICC1, BICD2, BID, BIN3, BIN3-IT1, BIRC5, BLCAP, BLK, BLM, BLMH, BLNK, BLTP2, BLTP3B, BLZF1, BMP2K, BMP8B, BMPR1A, BMS1, BNIP1, BNIP2, BOLA2B, BOP1,
BORA, BORCS8, BPNT1, BPNT2, BRAP, BRCC3, BRD2, BRD3, BRD3OS, BRD4, BRD7, BRD9, BRIP1, BRIX1, BRMS1, BRPF1, BRWD1, BST2, BTAF1, BTBD1, BTBD3, BTG3, BTN2A1, BTN2A2, BTN2A3P,
BTN3A1, BTN3A3, BUB1, BUB1B, BUB3, BUD23, BUD31, BYSL, BZW1, BZW2, C11orf24, C11ORF48, C11orf58, C12orf43, C17orf75, C19orf53, C1orf216, C1orf54, C1orf56, C1QBP, C21orf91, C2CD2, C2CD2L, C2orf42, C2orf72,
C3AR1, C3orf36, C3orf52, C5orf15, C5orf22, C6orf120, C6orf47, C6orf62, C8orf33, C8orf44, C9ORF38, C9orf40, C9orf78, CA2, CA4, CA9, CAAP1, CAB39, CAB39L, CABIN1, CACNA1G, CACNA2D3, CACNB1, CACTIN, CACYBP,
CAD, CADM1, CADM4, CADPS, CALB1, CALCRL, CALM1, CALM2, CALM3, CALML4, CALR, CALU, CAMK2G, CAMK2N1, CAMKK2, CAMSAP1, CAMSAP2, CAND1, CANT1, CAP1, CAPG, CAPN15, CAPN2, CAPRIN1, CAPRIN2,
CAPZA1, CAPZB, CARD10, CARD9, CARM1, CARS1, CARS2, CARTPT, CASK, CASP10, CASP3, CASP4, CASP9, CASQ2, CASS4, CATSPERB, CAVIN1, CAVIN2, CBFB, CBLB, CBLL1, CBR1, CBR4, CBS, CBX1,
CBX3, CBX4, CBX5, CBX6, CCDC181, CCDC30, CCDC40, CCDC47, CCDC51, CCDC59, CCDC81, CCDC85B, CCDC86, CCDC87, CCDC88A, CCDC91, CCL13, CCL27, CCNA1, CCNA2, CCNB1, CCNB1IP1, CCNB2, CCNC, CCND1,
CCND2, CCNE2, CCNF, CCNG2, CCNH, CCNJ, CCNL1, CCNT1, CCNT2, CCP110, CCPG1, CCR3, CCR6, CCSER2, CCT3, CCT4, CCT5, CCT6A, CCT7, CCT8, CCZ1, CCZ1B, CD14, CD151, CD164,
CD19, CD200, CD207, CD24, CD28, CD2AP, CD2BP2, CD320, CD33, CD3D, CD4, CD47, CD52, CD53, CD55, CD69, CD80, CD81, CD86, CD96, CD99, CDADC1, CDC123, CDC14A, CDC14B,
CDC20, CDC25A, CDC25B, CDC25C, CDC37, CDC37L1, CDC40, CDC42, CDC42BPA, CDC42BPB, CDC42EP2, CDC42EP3, CDC42EP4, CDC42SE1, CDC45, CDC50A, CDC5L, CDC6, CDC73, CDCA3, CDCA4, CDCA8, CDCP1, CDH1, CDH15,
CDH3, CDH9, CDIPT, CDK1, CDK10, CDK11A, CDK12, CDK19, CDK2, CDK2AP1, CDK5R1, CDK5RAP1, CDK7, CDKL1, CDKL5, CDKN1A, CDKN1C, CDKN2AIP, CDKN3, CDR2, CDR2L, CDS2, CDV3, CEACAM1, CEACAM8,
CEBPB, CEBPD, CEBPG, CEBPZ, CELF1, CELF2, CELSR3, CEMIP, CEMIP2, CENPA, CENPB, CENPC, CENPE, CENPF, CENPI, CENPN, CENPO, CENPQ, CENPS, CENPU, CEP152, CEP164, CEP170, CEP170B, CEP250,
CEP290, CEP295, CEP43, CEP55, CEP70, CEP72, CEP76, CEP83, CEP85, CEP97, CERK, CERS1, CERS6, CES1, CETN2, CETN3, CFAP20, CFAP298, CFAP69, CFH, CFHR1, CFHR2, CFL1, CFLAR, CFP,
CGA, CGGBP1, CGREF1, CGRRF1, CHAC1, CHAF1B, CHCHD2, CHD1, CHD4, CHD5, CHD7, CHD8, CHEK1, CHEK2, CHERP, CHGB, CHL1, CHM, CHML, CHMP2B, CHMP5, CHMP7, CHORDC1, CHP2, CHPF2,
CHRNA5, CHTOP, CHUK, CIAO1, CIAO2B, CIAPIN1, CIB1, CIB2, CINP, CIRBP, CISD1, CISH, CIT, CITED1, CKAP2, CKAP5, CKB, CKLF, CKS1B, CKS2, CLASP2, CLASRP, CLC, CLCA2, CLCC1,
CLCF1, CLCN4, CLDN4, CLDN8, CLDND1, CLEC11A, CLEC2B, CLEC4A, CLIC1, CLIC4, CLIC5, CLINT1, CLIP1, CLIP2, CLK2, CLNS1A, CLOCK, CLP1, CLPB, CLPP, CLPTM1, CLPX, CLSTN1, CLTB, CLTC,
CLUH, CMC2, CMC4, CMPK1, CMTM6, CNBP, CNDP2, CNIH1, CNIH4, CNKSR2, CNN2, CNNM4, CNOT1, CNOT3, CNOT7, CNOT9, CNPY2, CNPY3, CNTRL, COA1, COA3, COA4, COA7, COASY, COCH,
COG2, COG5, COG8, COL15A1, COL16A1, COL17A1, COL1A2, COL21A1, COL4A3, COL4A6, COL8A1, COL9A1, COL9A2, COLGALT1, COLGALT2, COMMD10, COMMD4, COMT, COPA, COPS2, COPS3, COPS5, COPS6, COPS7B, COPS8,
COQ10B, COQ2, COQ3, COQ4, COQ8A, CORO1A, COTL1, COX11, COX16, COX20, COX6B1, COX7A1, COX7A2, COX8A, CPAP, CPB1, CPD, CPLX2, CPLX3, CPNE1, CPNE3, CPSF4, CPT1A, CREB1, CREB3,
CREB3L1, CREBZF, CRELD2, CREM, CRHBP, CRIM1, CRIPT, CRLF3, CRTAM, CRY1, CRYBA1, CRYBA4, CRYBB2P1, CRYBG1, CRYBG3, CRYZ, CSE1L, CSF1, CSGALNACT2, CSK, CSN2, CSNK1E, CSNK1G1, CSNK1G2, CSNK1G3,
CSNK2A1, CSNK2B, CSPG4, CSPP1, CSRNP2, CSRP2, CST1, CST5, CSTA, CSTF1, CSTF2, CSTF3, CT55, CTAGE8, CTAGE9, CTBP1, CTBP2, CTBS, CTC1, CTCFL, CTDSP1, CTH, CTNNA1, CTNNBL1, CTPS1,
CTSC, CTSH, CTSS, CTTN, CUEDC1, CUEDC2, CUL1, CUL3, CUTC, CWC25, CWF19L1, CXCL1, CXCL2, CXCL3, CXCL6, CXCL8, CXXC4, CYB561, CYB561D2, CYB5A, CYB5B, CYB5R4, CYBB, CYC1, CYCS,
CYLD, CYP1B1, CYP26A1, CYP2B6, CYP2C8, CYP2C9, CYP2E1, CYP3A4, CYP4A22, CYP51A1, CYP7A1, CYREN, CYRIB, CYSLTR1, CYTH2, D00267, DAAM2, DAB2, DACT1, DAP, DAPK1, DAPK2, DARS1, DARS2, DAXX,
DAZ4, DAZAP1, DBF4, DBF4B, DBI, DBN1, DBT, DCAF15, DCAF17, DCAF7, DCAF8, DCBLD2, DCHS2, DCK, DCLK1, DCLRE1C, DCPH1, DCPS, DCT, DCTD, DCTN5, DCTN6, DCTPP1, DCUN1D2, DDA1,
DDIT3, DDIT4, DDR1-DT, DDR2, DDRGK1, DDT, DDX10, DDX11, DDX18, DDX19A, DDX21, DDX23, DDX24, DDX27, DDX28, DDX31, DDX39A, DDX39B, DDX3X, DDX4, DDX41, DDX42, DDX46, DDX47, DDX49,
DDX5, DDX50, DDX51, DDX52, DDX54, DDX56, DEDD, DEF6, DEF8, DEGS1, DEK, DENND2B, DENND4B, DENND5A, DENR, DEPDC1, DERL1, DERL2, DESI1, DESI2, DEXI, DFFA, DGCR11, DGCR2, DGKA,
DGKD, DGKZ, DGUOK, DHCR24, DHCR7, DHODH, DHPS, DHRS2, DHRS7, DHRS7B, DHX15, DHX16, DHX29, DHX30, DHX32, DHX34, DHX40, DHX8, DHX9, DIABLO, DIAPH1, DIAPH2-AS1, DIAPH3, DICER1, DIMT1,
DIO2, DIPK1A, DIPK2B, DKC1, DKFZP564C152, DKK3, DLAT, DLD, DLEC1, DLEU2, DLEU2L, DLG5, DLGAP4, DLGAP5, DLK1, DLL3, DLX2, DLX5, DMAC2L, DMRT1, DNAAF2, DNAAF5, DNAH7, DNAJA1, DNAJA2,
DNAJA3, DNAJB1, DNAJB12, DNAJB14, DNAJB4, DNAJB5, DNAJB6, DNAJB9, DNAJC1, DNAJC10, DNAJC11, DNAJC12, DNAJC15, DNAJC2, DNAJC24, DNAJC7, DNAJC8, DNALI1, DND1, DNM1L, DNM2, DNMT1, DNMT3B, DNPEP, DNTTIP2,
DOCK10, DOCK2, DOCK6, DOHH, DOK1, DOLK, DPAGT1, DPEP3, DPH2, DPH5, DPM1, DPP4, DPP8, DPY19L1, DPY19L2P2, DPYSL2, DR1, DRC8, DRD3, DRD4, DRG1, DRG2, DROSHA, DSCC1, DSG1,
DSG2, DSPP, DSTYK, DTNA, DTWD1, DTX2P1-UPK3BP1-PMS2P11, DTYMK, DUS1L, DUS2, DUS4L, DUSP10, DUSP11, DUSP12, DUSP14, DUSP3, DUSP5, DUSP6, DUSP7, DUSP9, DUT, DVL1, DYNC1LI2, DYNLL1, DYNLRB1, DYNLT1,
DYNLT3, DYRK2, DYRK4, E2F3, E2F5, E2F6, E2F8, E4F1, EAPP, EBAG9, EBNA1BP2, EBP, ECD, ECHDC1, ECHS1, ECM1, ECPAS, ECT2, EDC3, EDC4, EDDM3A, EDEM1, EDEM3, EDF1, EDN2,
EDN3, EDNRA, EDNRB, EEA1, EED, EEF1A1, EEF1A2, EEF1B2, EEF1D, EEF1E1, EFHC2, EFHD1, EFHD2, EFNA4, EFS, EGFL7, EGLN1, EGLN3, EGR1, EGR2, EGR3, EHBP1, EHD2, EHD4, EHF,
EIF1, EIF1AX, EIF2AK3, EIF2B1, EIF2B2, EIF2B3, EIF2B5, EIF2S1, EIF2S2, EIF3A, EIF3B, EIF3CL, EIF3D, EIF3F, EIF3G, EIF3I, EIF3J, EIF3K, EIF3M, EIF4A1, EIF4A3, EIF4B, EIF4E, EIF4E2, EIF4EBP1,
EIF4G1, EIF4G2, EIF4G3, EIF4H, EIF5A, EIF5A2, EIF5B, EIF6, ELAC1, ELAC2, ELAVL1, ELF1, ELF3, ELK1, ELK3, ELK4, ELL, ELMO2, ELOA, ELOC, ELOVL2, ELOVL5, ELOVL6, ELP1, ELP3,
ELP5, EMC1, EMC2, EMC6, EMC7, EMC8, EMC9, EMG1, EML4, EMP1, EMP3, EMSY, ENAH, ENC1, ENDOU, ENO1, ENO2, ENO3, ENOPH1, ENOSF1, ENSA, ENTPD4, ENTPD5, ENTPD7, ENTR1,
ENTREP1, ENTREP3, ENY2, EOGT, EOLA1, EOLA2, EP400, EPAS1, EPB41L1, EPB41L2, EPB41L3, EPB41L4A, EPB41L5, EPCAM, EPHA2, EPHA5, EPRS1, EPS15, EPS15L1, EPS8L1, ERAL1, ERBIN, ERC1, ERCC3, ERCC5,
ERCC6L, ERCC8, EREG, ERF, ERG28, ERH, ERI3, ERLIN1, ERLIN2, ERO1A, ESF1, ESPL1, ESRRG, ESS2, ESYT1, ETAA1, ETF1, ETFA, ETFDH, ETNK1, ETS2, ETV1, ETV4, ETV5, EVA1B,
EVI2B, EVL, EWSR1, EXO1, EXOG, EXOSC2, EXOSC4, EXOSC5, EXOSC7, EXOSC8, EXOSC9, EXPH5, EXT2, EXTL2, EXTL3, EYA3, EZH2, EZR, F10, F10112, F12, F2R, F2RL3, F8, F8A3,
FAABTP, FAAP100, FABP5, FABP7, FADD, FADS1, FADS2, FAF1, FAF2, FAH, FAHD2A, FAIM, FAM120A, FAM124B, FAM131A, FAM13A, FAM13B, FAM162A, FAM168B, FAM171A1, FAM174B, FAM174C, FAM182B, FAM216A, FAM224A,
FAM32A, FAM3C, FAM76A, FAM86B1, FAM86C1P, FANCE, FAR2, FARP1, FARS2, FARSA, FASN, FASTKD2, FASTKD3, FASTKD4, FASTKD5, FAT1, FAT2, FBL, FBN1, FBXL12, FBXL14, FBXL15, FBXL18, FBXL4, FBXL6,
FBXO11, FBXO22, FBXO38, FBXO4, FBXO41, FBXO42, FBXO46, FBXO5, FBXW12, FCAR, FCF1, FCGR1BP, FCGR2A, FCGR2B, FCGR2C, FCHO1, FCN1, FDFT1, FDPS, FDX1, FDXACB1, FDXR, FEM1B, FEM1C, FEN1,
FER, FER1L4, FERMT1, FETUB, FEZ2, FGF13, FGF17, FGF2, FGF5, FGF7, FGFR1, FGFR4, FGL2, FH, FHL1, FHL3, FHOD1, FIP1L1, FIRRM, FJX1, FKBP11, FKBP14, FKBP15, FKBP1A, FKBP2,
FKBP3, FKBP4, FKBP5, FKTN, FLAD1, FLII, FLJ11292, FLJ11710, FLJ23519, FLNA, FLNB, FLOT1, FLRT2, FLT1, FLT3, FLVCR2, FMNL1, FMOD, FN1, FNBP1, FNDC11, FNDC3A, FNDC3B, FNIP1, FNTA,
FNTB, FOLH1, FOLH1B, FOS, FOSL1, FOXA1, FOXA2, FOXE1, FOXG1, FOXI1, FOXJ3, FOXK2, FOXL2, FOXM1, FOXN2, FPR1, FRG1, FRMD4B, FTL, FTSJ1, FTSJ3, FUBP1, FUS, FUT4, FUT8,
FUT9, FXR1, FXR2, FXYD2, FYB1, FYCO1, FZR1, G3BP1, G3BP2, G6PC3, G6PD, GAB2, GABARAPL1, GABARAPL2, GABBR1, GABBR2, GABPA, GABPB1, GABPB1-IT1, GABRA5, GABRE, GAD1, GADD45A, GADD45B, GADD45GIP1,
GAGE1, GAGE12D, GAGE12F, GAGE3, GAGE8, GAL, GALE, GALK2, GALNT1, GALNT7, GALR1, GALR2, GAN, GAPDH, GAR1, GARS1, GART, GAS7, GATA2, GATAD2A, GATC, GBA1LP, GBA3, GBE1, GBP2,
GCDH, GCFC2, GCH1, GCLM, GCN1, GCSHP5, GDAP1, GDAP2, GDF15, GDI1, GDNF, GEMIN2, GEMIN4, GEMIN6, GET1, GET3, GFER, GFOD1, GFOD2, GFPT1, GFRA3, GFUS, GGA1, GGCT, GGCX,
GGH, GGPS1, GH2, GHITM, GHR, GHRHR, GIN1, GINS2, GINS3, GIPC1, GJA1, GJB3, GJC1, GK, GK3, GLA, GLB1L2, GLG1, GLI2, GLIPR1, GLO1, GLOD4, GLRX2, GLRX3, GLS,
GLT8D1, GLUD1, GLUD2, GLUL, GLYR1, GMCL1, GMDS, GMEB2, GMFB, GMFG, GMIP, GMNN, GMPPA, GMPPB, GNA11, GNA13, GNAI3, GNAS, GNB1, GNB1L, GNB5, GNE, GNG12, GNGT1, GNL2,
GNL3, GNL3L, GNMT, GNPTAB, GNRHR, GOLGA5, GOLGA6A, GOLIM4, GOLPH3, GOLT1B, GON4L, GORASP2, GOSR1, GOSR2, GOT1, GOT2, GP2, GP6, GPALPP1, GPATCH2L, GPATCH8, GPC4, GPD2, GPER1, GPHRB,
GPI, GPKOW, GPM6B, GPN1, GPN2, GPN3, GPR107, GPR143, GPR157, GPR161, GPR176, GPR18, GPR183, GPR20, GPR22, GPR32, GPR37, GPR63, GPR78, GPR85, GPRC5B, GPS1, GPSM2, GPSM3, GPX1,
GRAMD2B, GRAMD4, GRAP2, GRB10, GRB2, GRB7, GREM1, GRIA1, GRIK2, GRK2, GRK3, GRK5, GRK6, GRPEL1, GRSF1, GRWD1, GSE1, GSK3B, GSPT1, GSPT2, GSR, GSS, GSTCD, GSTO1, GTF2A2,
GTF2B, GTF2E1, GTF2E2, GTF2F2, GTF2H1, GTF2H2B, GTF2H2C_2, GTF2H3, GTF2H4, GTF2H5, GTF2I, GTF3A, GTF3C1, GTF3C2, GTF3C4, GTF3C5, GTPBP1, GTPBP2, GTPBP3, GTPBP4, GTPBP6, GTSE1, GUCA2A, GUF1, GUSB,
GUSBP15, GVINP1, GYG1, GYS1, H1-10, H1-2, H1-4, H2AC16, H2AC18, H2AX, H2AZ1, H2AZ2, H2BC10, H2BC11, H2BC12L, H3-3B, H3C11, H4C2, H4C3, H4C8, HABP4, HACD2, HACL2, HADHA, HAO2,
HAPLN2, HARS1, HARS2, HAS2, HAT1, HAUS2, HAUS6, HAUS7, HAVCR1, HAX1, HBP1, HBS1L, HCCS, HCFC1, HDAC2, HDAC3, HDAC7, HDDC2, HDGFL3, HDHD5, HEATR1, HEATR3, HEBP2, HELLS, HEMK1,
HEPH, HERC4, HERPUD1, HES1, HEY1, HFE, HGC6.3, HGD, HGH1, HHEX, HIBCH, HIC1, HIGD1A, HILPDA, HINT1, HIP1, HIP1R, HIPK1, HIPK2, HIPK3, HIVEP2, HJURP, HK2, HLA-B, HLA-C,
HLA-DMB, HLA-DPA1, HLA-DQA2, HLA-DQB1, HLA-DRB4, HLA-DRB6, HLA-E, HLA-F, HLA-G, HLCS, HLF, HMBOX1, HMG20B, HMGA1, HMGA2, HMGB1, HMGB3, HMGB3P1, HMGCR, HMGCS1, HMGN1, HMGN4, HMGN5, HMGXB3, HMMR,
HMOX2, HNF4G, HNMT, HNRNPA0, HNRNPA2B1, HNRNPA3, HNRNPA3P1, HNRNPAB, HNRNPC, HNRNPD, HNRNPDL, HNRNPF, HNRNPH1, HNRNPH2, HNRNPH3, HNRNPK, HNRNPM, HNRNPR, HNRNPU, HNRNPUL1, HOMER1, HOMER3, HOXA10, HOXA11, HOXB2,
HOXC6, HPCAL1, HPR, HPS5, HPSE, HRC, HS3ST3A1, HSBP1, HSD17B1, HSD17B10, HSD17B12, HSD17B6, HSD17B7, HSD3B2, HSF2, HSP90AA1, HSP90AB1, HSP90B1, HSPA13, HSPA14, HSPA1A, HSPA1B, HSPA4, HSPA4L, HSPA5,
HSPA6, HSPA8, HSPA9, HSPB3, HSPBP1, HSPD1, HSPE1, HSPG2, HSPH1, HTATSF1, HTN3, HTR7, HTR7P1, HUWE1, HYMAI, HYOU1, HYPK, IARS1, IARS2, IBTK, ICA1, ICAM1, ICE1, ICMT, ID1,
ID3, IDE, IDH1, IDH3A, IDH3B, IDI1, IDI2-AS1, IDS, IER2, IER3, IER3IP1, IER5, IFIH1, IFITM1, IFITM2, IFITM3, IFNA5, IFNA7, IFNAR2, IFNGR1, IFNGR2, IFRD1, IFRD2, IFT25, IFT27,
IFT38, IFT56, IFT57, IFT70A, IFT81, IFT88, IGF1, IGF1R, IGFBP4, IGHM, IGHV3-23, IGHV3-48, IGKV3-20, IGLL3P, IK, IKBKB, IKBKE, IKBKG, IKZF2, IKZF5, IL10RA, IL11, IL12RB1, IL13RA1, IL15,
IL16, IL1A, IL2, IL21R, IL22RA1, IL23A, IL26, IL2RA, IL2RB, IL2RG, IL37, IL4R, IL5, IL6, IL9R, ILF2, ILF3, ILRUN, IMP3, IMP4, IMPA1, IMPACT, IMPDH1, IMPG1, INA,
INCENP, ING1, ING2, ING3, INHBA, INHBC, INHBE, INO80B, INPP1, INPP5A, INPP5F, INSIG1, INSIG2, INTS1, INTS11, INTS12, INTS13, INTS14, INTS15, INTS6, INTS9, INVS, IPCEF1, IPO4, IPO5,
IPO7, IPO9, IPPK, IQCB1, IQCK, IQGAP1, IQSEC2, IRAK1, IRAK3, IREB2, IRF3, IRGC, IRGQ, IRS1, IRX5, ISCU, ISG20L2, ISOC1, ISOC2, IST1, ITGA5, ITGAE, ITGAM, ITGAV, ITGB1,
ITGB1BP1, ITGB1BP2, ITGB5, ITM2A, ITPA, ITPK1, ITPKA, ITPKC, ITPR1, ITPR2, ITPR3, ITPRID2, ITSN1, ITSN2, IVNS1ABP, IZUMO4, J04168, JADE2, JADE3, JAG1, JAG2, JAK1, JAM3, JMJD1C, JMJD4,
JMJD6, JMJD7, JPT1, JPT2, JRKL, JTB, JUN, JUNB, JUND, K00627, KANSL2, KARS1, KAT2A, KAT6A, KAT8, KATNB1, KAZALD1, KAZN, KBTBD2, KCNA1, KCNA10, KCNA5, KCNA6, KCNAB1, KCNB2,
KCNC4, KCND1, KCND3, KCNE5, KCNH2, KCNH6, KCNIP1, KCNIP2, KCNJ15, KCNJ16, KCNJ3, KCNJ8, KCNJ9, KCNK1, KCNK2, KCNK5, KCNQ2, KCTD15, KCTD20, KCTD3, KCTD5, KCTD9, KDELR2, KDELR3, KDM3A,
KDM4B, KDM4D, KDM5A, KDM5B, KDM5C, KDM6B, KDM8, KDSR, KHDC1L, KHDC4, KHNYN, KHSRP, KIAA0040, KIAA0408, KIAA0485, KIAA0586, KIAA0753, KIAA0894, KIAA0930, KIAA1659, KIF11, KIF13A, KIF14, KIF15, KIF18A,
KIF18B, KIF1A, KIF1C, KIF20A, KIF20B, KIF21B, KIF22, KIF23, KIF2A, KIF2C, KIF3A, KIF4A, KIF5B, KIFBP, KIFC1, KIFC3, KIN, KIR2DS2, KL, KLC1, KLC2, KLF12, KLF6, KLF9, KLHDC10,
KLHDC4, KLHL18, KLHL2, KLHL23, KLHL24, KLHL26, KLHL28, KLHL5, KLHL7, KLK7, KLRC2, KMT2D, KMT5A, KNG1, KNOP1, KPLCE, KPNA1, KPNA2, KPNA4, KPNB1, KRAS, KREMEN2, KRI1, KRR1, KRT10,
KRT18, KRT19P2, KRT3, KRT32, KRT5, KRT6B, KRT8, KRT8P12, KSR1, KTN1, KXD1, KYAT3, L11573, L2HGDH, LAMA2, LAMC1, LAMTOR2, LAP3, LAPTM4A, LAPTM4B, LAPTM5, LARP4, LARP4B, LARP7, LARS1,
LARS2, LAS1L, LBR, LCAT, LCE2B, LCOR, LCP1, LCP2, LCT, LDAH, LDB2, LDB3, LDHA, LDHB, LDHC, LDLR, LEF1, LEPR, LEPROTL1, LETM1, LGALS1, LGALS2, LGALS8, LGALSL, LHFPL2,
LHX2, LHX6, LIFR, LIG3, LILRA2, LIMA1, LIMCH1, LIMK1, LIMS1, LIN28A, LINC00115, LINC00312, LINC00474, LINC00597, LINC00963, LINC01587, LINC01711, LINS1, LITAF, LLPH, LMAN1, LMAN2, LMBR1L, LMNB1, LMNB2,
LMO4, LNPEP, LOC100130741, LOC100271836, LOC100272216, LOC100287076, LOC100287515, LOC100287927, LOC100288142, LOC100289775, LOC100293160, LOC100506935, LOC100507328, LOC100507397, LOC100507620, LOC100508591, LOC100508797, LOC100510361, LOC100510451, LOC100510581, LOC150776, LOC283683, LOC399491, LOC441601, LOC595101,
LOC642846, LOC647070, LOC652147, LOC653513, LOC727751, LOC728026, LOC729020, LOC730101, LOC81691, LOC92249, LONP1, LOXL2, LPCAT1, LPCAT4, LPIN1, LPL, LPP, LRCH1, LRFN4, LRIF1, LRIG2, LRIT1, LRP12, LRP2BP, LRP5,
LRP5L, LRP6, LRP8, LRPPRC, LRRC14, LRRC40, LRRC47, LRRC59, LRRC61, LRRC8B, LRRC8D, LRRFIP1, LRRN2, LRRN3, LSG1, LSM12, LSM14A, LSM3, LSM4, LSM5, LSM6, LSM7, LSR, LTBR, LTN1,
LUZP1, LY6E, LY6G5C, LY6G6E, LY6H, LY96, LYN, LYPLA1, LYPLA2, LYPLA2P1, LYRM1, LYRM4, LYSET, LYZ, LZTFL1, LZTR1, MACF1, MACROD1, MACROH2A1, MAD2L1, MAD2L1BP, MAEA, MAF, MAFF, MAFK,
MAGEA1, MAGEA12, MAGEA2B, MAGEA3, MAGEA5P, MAGEA6, MAGEB1, MAGEB2, MAGEB4, MAGED1, MAGEF1, MAGI1, MAGI2, MAGOH, MAGOHB, MAIP1, MAK16, MALT1, MAML1, MAML3, MAN1A1, MAN1C1, MANF, MANSC1, MAP1B

Gene set: imatinib homo sapiens gpl96 gds3043 chdir
Study: GDS3043
